# CPC017 HT29 6H-ic 261-10.0

Organism: Homo sapiens
Source: Enrichr library LINCS L1000 Chem Pert
Set type: genes differentially expressed after treatment with a drug or compound
Resource: https://clue.io/

Up-regulated or higher (19):
- AKR1B1 (aldo-keto reductase family 1 member B)
- AP1M2 (adaptor related protein complex 1 subunit mu 2)
- APAF1 (apoptotic peptidase activating factor 1)
- APOE (apolipoprotein E)
- C6orf62 (chromosome 6 open reading frame 62)
- FAM149B1 (family with sequence similarity 149 member B1)
- FBXW4P1 (F-box and WD repeat domain containing 4 pseudogene 1)
- GNB2 (G protein subunit beta 2)
- H3C11 (H3 clustered histone 11)
- HNRNPAB (heterogeneous nuclear ribonucleoprotein A/B)
- HOMER2 (homer scaffold protein 2)
- NALF2 (NALCN channel auxiliary factor 2)
- NFATC3 (nuclear factor of activated T cells 3)
- POP4 (POP4 ribonuclease P/MRP subunit)
- SH3BP5 (SH3 domain binding protein 5)
- TCERG1 (transcription elongation regulator 1)
- TSC22D3 (TSC22 domain family member 3)
- TSPAN3 (tetraspanin 3)
- UBE2J1 (ubiquitin conjugating enzyme E2 J1)

Down-regulated or lower (33):
- NMT1 (N-myristoyltransferase 1)
- DOCK9 (dedicator of cytokinesis 9)
- EPS8 (EGFR pathway substrate 8, signaling adaptor)
- PMP22 (peripheral myelin protein 22)
- IL16 (interleukin 16)
- REEP4 (receptor accessory protein 4)
- CD164 (CD164 molecule)
- ATXN1 (ataxin 1)
- ECPAS (Ecm29 proteasome adaptor and scaffold)
- NR2F6 (nuclear receptor subfamily 2 group F member 6)
- DTNA (dystrobrevin alpha)
- CASKIN2 (CASK interacting protein 2)
- OR1D2 (olfactory receptor family 1 subfamily D member 2)
- NAV2 (neuron navigator 2)
- KRIT1 (KRIT1 ankyrin repeat containing)
- IGFBP1 (insulin like growth factor binding protein 1)
- BDH2 (3-hydroxybutyrate dehydrogenase 2)
- KLK3 (kallikrein related peptidase 3)
- NPBWR2 (neuropeptides B and W receptor 2)
- ENOPH1 (enolase-phosphatase 1)
- APRT (adenine phosphoribosyltransferase)
- ITGB3 (integrin subunit beta 3)
- LRPAP1 (LDL receptor related protein associated protein 1)
- KIAA0319L (KIAA0319 like)
- NRIP3 (nuclear receptor interacting protein 3)
- SYNRG (synergin gamma)
- NOS3 (nitric oxide synthase 3)
- KAZALD1 (Kazal type serine peptidase inhibitor domain 1)
- L1CAM (L1 cell adhesion molecule)
- LIN7A (lin-7 cell polarity scaffold A)
- KAZN (kazrin, periplakin interacting protein)
- OXA1L (OXA1L mitochondrial inner membrane insertase)
- PKLR (pyruvate kinase L/R)
